ADH1B
Homo sapiens, Harmonizome dataset LINCS L1000 CMAP CRISPR Knockout Consensus Signatures

alcohol dehydrogenase 1B (class I), beta polypeptide. The protein encoded by this gene is a member of the alcohol dehydrogenase family. Members of this enzyme family metabolize a wide variety of substrates, including ethanol, retinol, other aliphatic alcohols, hydroxysteroids, and lipid peroxidation products. This encoded protein, consisting of several homo- and heterodimers of alpha, beta, and gamma subunits, exhibits high activity for ethanol oxidation and plays a major role in ethanol catabolism. Three genes encoding alpha, beta and gamma subunits are tandemly organized in a genomic segment as a gene cluster. Two transcript variants encoding different isoforms have been found for this gene. [provided by RefSeq, Nov 2013] (NCBI Entrez Gene Database, 125)

Link: https://ncbi.nlm.nih.gov/gene/125
Set type: gene perturbation
Association: gene-gene associations by differential expression of gene A following perturbation of gene B
Measurement: gene expression by L1000 assay

Increased expression (248):
S100P, IFI27, KRT19, MAP7, ANXA1, S100A10, CLIC5, LXN, SLC39A8, CLTB, THBS2, DHRS2, S100A8, CST1, ATF3, SERPINA1, RRAGD, S100A9, ABLIM1, KRT23, CXCL8, BHLHE41, GALNT3, FABP4, MSLN,
GPRC5A, FXYD3, METRN, SLPI, LCN2, ADO, BMP4, TCN1, MXRA5, INHBA, SAT1, ISG20, KRT7, CLDN7, CDKN1A, ADIRF, COL11A1, ANXA3, HSPA2, KLF5, SLC31A2, EIF2S3, KLK10, COL10A1, RBM34,
LY96, PPA1, CLC, S100A12, H2AC6, PLAAT3, BAMBI, DAXX, ASS1, SLC1A1, SNAI2, PEG3, GGH, SPINT2, IFI6, HBB, F2RL1, KRT8, LAMC2, AREG, BMP7, CA2, MAGEA3, DKK1, TMEM176B,
VCAM1, SH3YL1, TSPAN8, RND3, NEBL, AKAP12, GREM1, STXBP2, EIF5A, MGAM, PIGP, EVI2A, PODXL, PADI2, TGFA, RARRES1, SKAP2, MAP1LC3B, CLEC2B, DCN, VAMP8, ASAP2, TPD52, RIPK2, GNAS,
NTRK2, CXCL12, AOC1, ZBED2, C5AR1, ADD3, ID1, ZNF165, TSPAN13, COL5A2, DNAJC12, TMEM176A, TPD52L1, NAB1, CLU, CEBPB, CD14, NT5E, RCAN1, KRT18, C1QB, SPINT1, PPBP, CCNA2, HTRA1,
HIGD1A, NNMT, FYB1, ECM2, ADM, SGK1, TPBG, SFRP4, DACT1, ID4, LMCD1, DRC9, AMIGO2, LMO2, MYO1C, MRPS33, ESRP1, TP53I3, RASSF2, JUNB, NRBF2, MS4A4A, TFF1, SERPINB5, PALLD,
ATP6V1C1, GLUL, H2BC5, SORL1, OSTF1, TOX, TAP1, FCGR2A, GUCY2C, GPR137B, TFRC, PLK2, WIPI1, PMAIP1, BCL2A1, NRN1, LEFTY1, CD163, PRKACB, EIF5, CEACAM6, SLC26A2, IL32, LIMK2, TLR4,
CAMK2N1, HMGCS2, TPPP3, EPYC, PLXNC1, TNFAIP6, GPM6A, LINC00623, SLC30A1, CEMIP, TM4SF1, RPL26L1, GADD45A, CHAC1, MFAP3L, FNDC3B, NAP1L3, GCH1, SLC2A5, ASPN, LZTFL1, HSD17B2, DOCK9, EPHA2, RUNX1,
RHOBTB3, ARHGEF3, KLF4, SDCBP, SLC27A6, LSM5, DNAJC6, CLDN10, IFITM1, HK2, TAX1BP3, STON1, ZG16, BEX4, NDUFB5, DKK3, LY75, G0S2, PLAT, DNAJB9, SOX9, CALB1, FEZ1, MFAP5, ITGA6,
PFDN4, CHD7, SLC2A10, DEFA4, ELF1, NPL, GCA, WWC1, MUC16, ACKR3, HECA, STAT5B, KLK6, RC3H2, ATP6V0E1, ZFPM2, CFD, CD55, PRSS3, SERINC5, TACSTD2, TOB1, SAMD9

Decreased expression (250):
RPS4Y1, RNPS1, FASN, ANPEP, SLIT2, CYP1B1, APOD, MEIS2, SRC, SPRED2, TNC, KDM5D, SSBP2, GSTA4, ACP3, CIT, AKR1C2, MAOA, COL4A5, BCHE, RERE, KRT1, CNPY3, RXRA, NEFH,
CHKB, IGFBP5, SCGB1A1, CS, PLK1, OPHN1, RBPMS, KCNMB1, ABCC4, PGC, COL4A6, SLC2A4RG, SMTN, AKR1C1, P4HB, TIMM22, BPIFA1, CSK, FGG, EPAS1, ENO2, EIF1AY, CAMKK2, SNRPA, SLC3A1,
TMSB15A, DES, VEGFA, KRT2, CRLF1, PLPP3, LDOC1, COL1A1, NUMA1, HMG20B, RPL10, NAPA, SNRNP70, CPM, NCAPD3, DEGS1, OXA1L, KLK3, NVL, PEG10, IGFBP1, KANK2, ARG2, MAGED1, DENND2B,
LORICRIN, APOA2, CRYM, CAMK1, DPP4, IMPA2, NPY, MAT2A, CTBP1, RRAGA, PPP1R1A, SNRNP200, TENM1, KCNK3, NPM3, GGA1, HSPB6, KLK2, ACTG2, NETO2, LUC7L3, DAPK1, CD1C, MCM5, SFTPA2,
SEMA4C, COLEC12, A2M, UBB, SFRP1, SLC29A1, ARMCX2, MSMB, NBEA, FXYD2, ALDH1A2, MLEC, ERBB3, DCLK1, NME4, COL4A2, HOXA11, PRPF8, XPO7, ANP32A, FGA, TGFBI, OGFOD3, SETBP1, RAB38,
NOVA1, TUBB2A, BHMT2, TYR, FGB, AKT1, CDC42BPB, EZH2, NARF, DSC1, CYB5A, PTP4A3, SNAP25, HERPUD1, TBCD, SCD5, SIX2, SKIC2, JAG2, MCM3, SOAT1, LGR4, SLC75A1, ALDH2, SLC17A9,
LPCAT1, PLCB3, OTUB1, IDH2, GCLC, HPN, RAMP1, TOP2A, NES, SLC47A1, HMGB1, GLS, TROAP, STARD7, PMF1, AKR1C3, SMARCA4, VPREB3, CCNB2, LIG1, UCHL1, SMARCA1, SFTPB, FCER2, SERPINB3,
DEK, PSRC1, HNRNPUL1, PIMREG, CD1A, TRIM28, RBPJ, HNMT, ELOVL5, RHOT2, SIRT3, COL1A2, TNS1, LBR, NFATC3, NAV2, UNC13B, CDSN, PCP4, PCGF2, ABCC3, PMEL, OLFM1, KIF20B, MT1E,
C5, SUCLG1, CENPF, ACADVL, DPYD, NR0B2, RAPSN, STAT6, TMEM131L, TRMT5, DCXR, LCP1, NR5A1, VKORC1, POLR2E, KIF20A, PRC1, BIRC5, FAM193B, NNAT, NUCB1, ATP1B1, CPS1, INPP5A, CP,
TNFAIP8, E2F2, SLC4A2, SRM, KLHDC3, GUSB, FGFR1, FSD1, SLC27A3, ILF3, NSD2, APOC2, SPSB3, RTN2, FOXM1, TM7SF2, HOMER2, MAP3K3, LCE2B, ESPL1, FOCAD, CDC25B, BCL11A, ICMT, MPP1
